Organism: Homo sapiens
Source: Enrichr library LINCS L1000 Chem Pert
Set type: genes differentially expressed after treatment with a drug or compound
Resource: https://clue.io/

Up-regulated or higher (71):
- AP1S1 (adaptor related protein complex 1 subunit sigma 1)
- APEH (acylaminoacyl-peptide hydrolase)
- ARID4B (AT-rich interaction domain 4B)
- ASPN (asporin)
- ATP1B1 (ATPase Na+/K+ transporting subunit beta 1)
- ATP8B2 (ATPase phospholipid transporting 8B2)
- BNIP3 (BCL2 interacting protein 3)
- CAPG (capping actin protein, gelsolin like)
- COMT (catechol-O-methyltransferase)
- CTSE (cathepsin E)
- CYP1A2 (cytochrome P450 family 1 subfamily A member 2)
- DDX31 (DEAD-box helicase 31)
- DEFB1 (defensin beta 1)
- DOCK9 (dedicator of cytokinesis 9)
- ENDOU (endonuclease, poly(U) specific)
- FERMT2 (FERM domain containing kindlin 2)
- FOXM1 (forkhead box M1)
- FRZB (frizzled related protein)
- GCLC (glutamate-cysteine ligase catalytic subunit)
- GOLGA2 (golgin A2)
- HUNK (hormonally up-regulated Neu-associated kinase)
- HUS1 (HUS1 checkpoint clamp component)
- IDH1 (isocitrate dehydrogenase (NADP(+)) 1)
- IGF1R (insulin like growth factor 1 receptor)
- IL1R1 (interleukin 1 receptor type 1)
- IMPG1 (interphotoreceptor matrix proteoglycan 1)
- INF2 (inverted formin 2)
- INO80B (INO80 complex subunit B)
- INTS9 (integrator complex subunit 9)
- IPO7 (importin 7)
- IQSEC3 (IQ motif and Sec7 domain ArfGEF 3)
- ITCH (itchy E3 ubiquitin protein ligase)
- ITPR1 (inositol 1,4,5-trisphosphate receptor type 1)
- KARS1 (lysyl-tRNA synthetase 1)
- KAT7 (lysine acetyltransferase 7)
- KCNJ13 (potassium inwardly rectifying channel subfamily J member 13)
- KCNJ14 (potassium inwardly rectifying channel subfamily J member 14)
- KCNK5 (potassium two pore domain channel subfamily K member 5)
- KHDRBS3 (KH RNA binding domain containing, signal transduction associated 3)
- KIAA0509
- KIAA0513 (KIAA0513)
- KIF22 (kinesin family member 22)
- LDLRAP1 (low density lipoprotein receptor adaptor protein 1)
- LGR5 (leucine rich repeat containing G protein-coupled receptor 5)
- LIMCH1 (LIM and calponin homology domains 1)
- MAP3K7 (mitogen-activated protein kinase kinase kinase 7)
- MARS1 (methionyl-tRNA synthetase 1)
- MPP3 (MAGUK p55 scaffold protein 3)
- MRPL15 (mitochondrial ribosomal protein L15)
- NR3C1 (nuclear receptor subfamily 3 group C member 1)
- NRSN2 (neurensin 2)
- NRTN (neurturin)
- NUBP2 (NUBP iron-sulfur cluster assembly factor 2, cytosolic)
- NUP210 (nucleoporin 210)
- OSBPL7 (oxysterol binding protein like 7)
- PATJ (PATJ crumbs cell polarity complex component)
- PGAM1 (phosphoglycerate mutase 1)
- PIP4K2A (phosphatidylinositol-5-phosphate 4-kinase type 2 alpha)
- PPP2R5D (protein phosphatase 2 regulatory subunit B'delta)
- PRKCI (protein kinase C iota)
- PRY (PTPN13 like Y-linked)
- RENBP (renin binding protein)
- SEC63 (SEC63 protein translocation regulator)
- SYNRG (synergin gamma)
- TAPBPL (TAP binding protein like)
- TBX10 (T-box transcription factor 10)
- TDRD3 (tudor domain containing 3)
- TIMP3 (TIMP metallopeptidase inhibitor 3)
- TJAP1 (tight junction associated protein 1)
- TM4SF1 (transmembrane 4 L six family member 1)
- ZCCHC24 (zinc finger CCHC-type containing 24)

Down-regulated or lower (36):
CNGB1 ATP7A PPP1R17 DHRS2 COL8A1 HHEX ABHD2 C6orf62 GUCY1B1 ESRRA EML3 UBE2J1 C19orf53 CETN3 AKAP1 MMP1 EVA1B ADAM20 ADCY2 CDK19 ATPAF2 H3C11 DHRS12 ZSCAN2 CALM1
CACFD1 BEND5 POU5F1P4 QTMAN CCNF CEP135 BRD4 ATP6V0A2 GUCY1A1 CCDC33 CCR3

Gene set: CPC003 HA1E 24H-ly-163,502-10.0
